CPC001 PC3 6H-o-2050-10.0
Homo sapiens, Enrichr library LINCS L1000 Chem Pert

Set type: genes differentially expressed after treatment with a drug or compound
Resource: https://clue.io/

Up-regulated or higher (44):
ALDOA, CEP76, IL17RC, IFNA2, CCKAR, NR3C2, MARS1, EPS15, ABCC3, CLEC1B, PRPF18, PLCE1, GMFB, FLJ42627, NR3C1, AASS, ARHGAP28, MEAK7, PLXNA1, ADRA1A, CRBN, DYNC1LI2, ABHD6, TAFAZZIN, ATP6V0E1,
IL16, ELK4, SLC29A1, SPICE1, RPL18, SIGLEC8, ALDH9A1, SNHG20, ITFG2, ITSN1, DSP, SPPL2B, FOXM1, PLEKHH3, KNG1, RFPL2, PLSCR2, ATG4A, TEAD3

Down-regulated or lower (55):
MIA2, DDX19A, RRN3, IL17RC, GPD2, HPCAL4, NFE2L2, BABAM2, BBIP1, EDEM3, PTGS1, FAM163A, DKK3, TFDP1, GCAT, RFC5, PSMC6, PRB1, NREP, CASK, PVRIG, PAX8, GOLGB1, ATG3, DNASE2,
PARP2, DOCK6, AFF1, RNPS1, CXCR1, ASF1B, CDK2, CELSR3, RAI14, JPT2, CPS1-IT1, INPP1, EEF1G, DMP1, DHRS2, BMP15, GATA3, ANKRD36BP2, ARPP19, ADK, SIRT5, ILK, CLU, DSCR4, ENSA,
CACNB1, BBS7, PTGER4, CEP68, COL8A1
